Organism: Homo sapiens
Source: CM4AI KOLF21J CRISPRi Gene Perturbation Atlas, Harmonizome

Up-regulated genes (227):
KMO, LYPLA2, C19orf81, MYOC, SEZ6L, DRC1, FBXO40, PPP3CC, AOX1, RBPMS2, LGALS4, SULT6B1, SPDYE2B, TBATA, NT5C1B, TRIM29, CNTNAP4, GHRH, KCNJ5, HNF1A, IL12RB1, CD27, IMPG1, HIGD1C, MICAL1,
SYT15, DRD4, DENND4B, ABCB1, MSANTD1, KIF19, GUCY1A1, SSX1, LRRN4, CMKLR1, TTC34, RAI2, ZNF800, TPTE, HPD, IL31RA, AP3S2, DRGX, RFPL2, BTG4, LRRC32, FANCA, PNLIPRP2, SIX1, CD101,
RNASEL, PDZD9, CFAP65, CYP2C18, STARD6, CCDC197, AIPL1, NIPAL4, FABP12, TG, FOSB, TNFAIP3, WFDC8, ABHD1, OR7C1, DUSP26, CTSH, TMC3, CD300LG, PRDM13, MTLN, KCTD21, FAH, TBPL2, SPDYE17,
MYOT, ADH5, RNF215, ATP2B3, ADH4, ASB9, MAGIX, TRIM74, C22orf31, CCDC158, KY, TGM4, ABCC2, NFKBIL1, MYH11, ZIC4, GTSE1, CIB4, ZNF582, OR8J1, TNNI1, COL17A1, PRH2, AGBL4, C4BPA,
AICDA, PPP1R3C, MED20, RAG1, SPINK13, PCMTD1, FXYD4, SLC39A5, DDO, ANKRD34A, CCDC198, ZNF679, KIF21A, F10, ELFN1, PCDHGA2, HSD11B1, PLN, LUZP4, KCNK15, CYP2C19, CEMIP2, CFAP141, TUBB8, CPB2,
NPFF, KRT15, RNF227, GPR142, B3GNT8, TBC1D28, HBB, ASCL1, SPACA5, BEAN1, HNF1B, GBP2, GNLY, GDNF, KCNT2, TRAF3IP3, AMN, CYP4A22, CFAP107, LAD1, PLAAT4, MID2, CPLX1, TGM7, SAPCD1,
LEF1, LRRC63, CHTF8, PTGER1, LRRIQ4, BTK, LIN54, ZFP92, KRTAP9-3, H4C14, GOLGA6L7, LOXHD1, TPCN2, WT1, AMBP, ALAS2, CD226, SPINK2, AVPR1B, CHI3L2, LRRC72, QRFP, CACFD1, RRAS, POLR3H,
GPR149, FETUB, PADI6, SAXO4, KASH5, DNAJB7, ACE2, TBL3, FOXE3, CCDC83, DNAH2, PF4V1, SLC25A6, PCDHA3, DERPC, IFIT1B, SPINK1, CMTM2, SHISA8, TLE6, PHYHIPL, PDGFRB, GRK7, PFKFB1, XCL1,
MEP1B, FYB1, BTNL8, KLRK1, C1RL, HTRA4, C11orf87, HTD2, GARRE1, PCDHA9, SHCBP1L, MAGEB17, SIM2, ASPG, NXPH4, NT5E, CFAP99, DMRT3, GABRQ, MYBPHL, EPX, CD4, EIF1AD, ALG10B, DGAT2L6,
CPAMD8, CD81

Silenced gene: APLP2
